# GSE103068 5 V 1 VOLASERTIB HUMAN

Organism: Homo sapiens
Source: Enrichr library RummaGEO DrugPerturbations 2025
Set type: genes differentially expressed after treatment with a drug or compound
Resource: https://rummageo.com/

Up-regulated or higher (1313):
AATF, ABCC1, ABCC4, ABCF2-H2BK1, ABHD2, ABI1, ABR, ABRAXAS2, ABTB2, ACADVL, ACIN1, ACLY, ACTG1, ACTN1, ACTN4, ADA, ADA2, ADAR, ADCY8, ADCY9, ADD1, ADI1, ADIPOR1, ADNP2, AEN,
AFF3, AFG3L2, AGO2, AGTPBP1, AHCTF1, AHSA1, AIFM1, AK2, AKIRIN1, AKT3, ALDH18A1, ALKBH1, ANAPC1, ANAPC5, ANKFY1, ANKRD11, ANKRD17, ANKRD27, ANKRD36C, ANKRD44, ANXA6, AP1B1, AP2M1, AP3D1, APBA1,
APBB1IP, APLP2, APOBEC3B, APOBEC3C, APP, ARCN1, ARFGEF1, ARFGEF2, ARHGAP10, ARHGAP15, ARHGAP17, ARHGAP26, ARHGAP35, ARHGDIB, ARHGEF2, ARHGEF3, ARID4B, ARIH1, ARIH2, ARMH3, ARPC1A, ARPC2, ARRB1, ASAP1, ASCC2,
ASCC3, ASF1A, ASXL2, ATAD1, ATF6B, ATP1A4, ATP2A2, ATP5MF-PTCD1, ATP6V0A1, ATP8B4, ATRN, AURKA, AVL9, AXIN1, AZIN1, B3GALNT2, B3GNT2, BAG3, BASP1, BAZ1A, BAZ1B, BAZ2A, BAZ2B, BCL2, BCL2L13,
BCR, BECN1, BFAR, BICD2, BIN2, BIRC5, BIRC6, BLTP2, BMS1, BOD1L1, BORA, BPTF, BRD1, BRD3, BRD8, BRI3BP, BRIP1, BST2, BTG2, BTK, BUB1, BUD31, C11orf98, C1orf174, C5,
C6orf89, CAB39, CACUL1, CALCOCO2, CALM1, CALM3, CALR, CAMK2G, CAMKK2, CAMSAP1, CANX, CAP1, CAPN1, CAPN2, CAPRIN1, CARD16, CASC3, CASP4, CBLL1, CCAR1, CCDC117, CCDC59, CCNA1, CCNB1, CCNB2,
CCNK, CCNYL1, CCT3, CCT5, CCT7, CCZ1B, CD300LF, CD38, CD4, CD44, CD63, CD68, CD82, CD99L2, CDC123, CDC20, CDC50A, CDC5L, CDK12, CDK5RAP2, CDK8, CDPF1, CDV3, CEP128, CEP164,
CEP19, CEP20, CEP55, CERS2, CERS6, CFAP97, CFLAR, CFP, CHAMP1, CHCHD3, CHCHD4, CHD4, CHD8, CHST11, CHSY1, CIAO2B, CIRSR, CKAP5, CKS2, CLASP2, CLCN4, CLEC16A, CLIC1, CLINT1, CLIP1,
CLPTM1, CLPTM1L, CLSTN1, CLTCL1, CMSS1, CMTM6, CNOT1, CNOT12, CNOT4, CNST, COA4, COG3, COG5, COPA, COPB2, COPG1, COTL1, COX10, CPAP, CPSF3, CPT1A, CRAMP1, CREB3L2, CREBBP, CRISPLD2,
CRK, CRNKL1, CRYBG3, CSDE1, CSNK1A1, CSNK1G1, CSNK2A2, CTCF, CTNNA1, CTR9, CTSB, CTSZ, CUL1, CUL3, CUL4A, CUL9, CUX1, CWC22, CXCL8, CXCR2, CXCR4, CYFIP1, CYFIP2, CYP1B1, CYRIA,
DAG1, DARS1, DAXX, DCAF1, DCAF5, DCAF6, DDB1, DDIAS, DDOST, DDX1, DDX10, DDX18, DDX23, DDX24, DDX39A, DDX42, DDX56, DEGS1, DENND1A, DENND5A, DGLUCY, DHX16, DHX29, DHX30, DHX38,
DIAPH1, DIP2B, DKC1, DLGAP3, DLGAP5, DMXL2, DNAAF9, DNAJA1, DNAJA4, DNAJB6, DNAJC11, DNAJC3, DNAJC5, DNHD1, DNM2, DOCK10, DOCK2, DOCK6, DOCK8, DOP1B, DPP3, DPYD, DYM, DYNC1H1, DYNLL1,
E2F4, EBNA1BP2, ECPAS, EDC3, EDEM2, EEF1G, EEF2, EFCAB14, EGFL7, EGR1, EGR2, EGR3, EHBP1, EHMT1, EIF1, EIF2A, EIF2AK1, EIF2AK4, EIF2B1, EIF3A, EIF3B, EIF3C, EIF3D, EIF3G, EIF3H,
EIF3I, EIF3L, EIF4A1, EIF4B, EIF4G1, EIF4G2, EIF4G3, EIF4H, EIF5B, ELF4, ELMO1, ELOA, ELOF1, EMILIN2, EMP2, ENO1, ENOX2, EP300, EPB41, EPB41L3, EPS15L1, ERLIN1, ERP44, ESF1, ESYT2,
ETF1, EWSR1, EXOC2, EXOC3, EXOC4, EXOC7, EXOSC10, FAF1, FAF2, FAM107B, FAM117A, FAM120A, FAM120B, FAM32A, FAM53C, FARP2, FARSA, FASTKD5, FBH1, FBXO10, FBXW11, FCER1A, FCF1, FIG4, FIP1L1,
FKTN, FLII, FLNA, FLNB, FLOT1, FMNL1, FNBP1, FNDC3B, FOS, FOSB, FOXN3, FOXP2, FTH1, FTL, FTSJ3, FUBP3, FUCA1, FXR1, GANAB, GAPVD1, GATAD2A, GBGT1, GCH1, GCN1, GIGYF2,
GLB1, GLE1, GLYAT, GLYR1, GNA12, GNAI2, GNAQ, GNAS, GNB1, GNL2, GOLGA3, GOLGA4, GOLGA8B, GOLIM4, GOLPH3, GON4L, GOSR1, GPATCH4, GPBP1, GPBP1L1, GPR107, GPR160, GPR183, GPSM2, GRB10,
GRN, GRSF1, GSE1, GSK3A, GSPT1, GSR, GTF2E1, GTF2E2, GTF2H3, GTF2I, GTF3C1, GTPBP4, GUCD1, GYS1, H3-3B, HADHA, HAPSTR1, HAUS6, HBEGF, HCK, HCLS1, HDAC1, HDAC3, HDAC4, HDLBP,
HEATR1, HECTD1, HELZ, HERC4, HERPUD1, HEXB, HIPK1, HIRA, HLA-DMA, HMGXB3, HMMR, HNRNPA1, HNRNPL, HNRNPM, HNRNPR, HOMER2, HOOK2, HORMAD1, HP1BP3, HS6ST1, HSP90AA1, HSP90AB1, HSP90B1, HSPA4, HSPA5,
HSPA8, HSPA9, HSPD1, HSPE1, HSPH1, HUWE1, HVCN1, HYOU1, HYPK, IARS2, IBTK, IFI16, IFI30, IFNGR2, IGBP1, IGF2R, IL1RAP, IL4R, ILF2, IMPDH2, INPP4A, INPP5A, INPP5D, INTS10, INTS13,
INTS9, IPO7, IQGAP1, IQGAP2, IQSEC1, IRAK1, IREB2, IRF8, ITM2C, ITPK1, ITPR1, IWS1, JAK1, JMJD1C, KARS1, KATNIP, KCMF1, KCNAB2, KCNN4, KCTD5, KDM1A, KDM1B, KDM2A, KDM3A, KDM3B,
KDM4C, KHSRP, KIAA0930, KIAA2013, KIDINS220, KIF18A, KIF20B, KIF2C, KIF3B, KIF4A, KLF13, KLHL18, KMT2C, KMT5A, KNSTRN, KPNA4, KRCC1, KSR1, KXD1, LAP3, LAPTM5, LARP4, LARP4B, LARS1, LARS2,
LASP1, LATS1, LDHA, LEO1, LIMK1, LMAN2, LMO7, LMTK2, LPCAT1, LRBA, LRG1, LRP5, LRRC59, LRRFIP1, LSM14A, LSM14B, LTAP1, LTBR, LYAR, LYZ, MACF1, MACROH2A1, MAF1, MAML1, MAN1A2,
MANF, MAP3K20, MAP4, MAP4K4, MAP7D3, MAPKAP1, MAPKAPK2, MAPRE1, MARK3, MARK4, MBTPS1, MCCC2, MCFD2, MCM3AP, MCMBP, MCPH1, MDC1, MED13L, MED27, MEGF9, METAP2, METTL13, METTL16, MEX3C, MFAP3,
MFN2, MGAT5, MICAL2, MIS18BP1, MKNK1, MKNK2, MLEC, MLLT1, MMP2, MORF4L2, MRAS, MRPL10, MRPL18, MRPL44, MRPL45, MSN, MTA2, MTDH, MTHFD1L, MTMR14, MTMR3, MTO1, MTOR, MUC19, MVP,
MYBPH, MYCBP2, MYDGF, MYH9, MYL12A, MYO1F, MYO5A, MYT1, NAA15, NACC1, NADK, NADSYN1, NAT10, NAV2, NAV3, NBAS, NCAPH, NCF1, NCF4, NCKAP1L, NCOA3, NCOA4, NCOA5, NCOA6, NCOR1,
NCS1, NDE1, NDFIP1, NDRG1, NDUFS5, NECTIN1, NECTIN2, NEK2, NEK6, NEK9, NFATC3, NFE2, NFE2L1, NFE2L2, NFX1, NGLY1, NIN, NIP7, NIPBL, NMT1, NOB1, NOC2L, NOL10, NOL7, NOL8,
NOLC1, NOMO1, NOMO2, NOMO3, NONO, NOP14, NOP2, NOP58, NOTCH2, NPR2, NPTN, NR3C1, NRAS, NRBF2, NRBP1, NRDC, NSD1, NSF, NSFL1C, NSMCE2, NSUN2, NT5C2, NUCB2, NUFIP1, NUMB,
NUP188, NUP210, NUP214, NUP35, NUP37, NUP93, NUP98, NUS1, NXF3, ODF2, OPN3, ORMDL1, OS9, OTULINL, P2RY8, P4HB, PAAF1, PABPC1, PABPC4, PACSIN2, PAFAH1B1, PALM2AKAP2, PAPOLA, PARN, PARP1,
PARP4, PCBD1, PCDHB11, PCF11, PCM1, PDCD11, PDCD6IP, PDE4DIP, PDE7A, PDIA3, PDIA4, PDIA5, PDIA6, PDPK1, PDS5A, PDZD8, PEA15, PECAM1, PES1, PEX19, PFDN1, PFKFB3, PGAM5, PGK1, PHGDH,
PHLPP1, PI4KA, PI4KB, PIK3AP1, PIK3C2A, PIK3CB, PIK3R1, PIK3R5, PIKFYVE, PIP4K2A, PIP5K1A, PITPNA, PITPNC1, PITRM1, PIWIL4, PKM, PKN1, PKN2, PKP4, PLAU, PLB1, PLCG2, PLD3, PLD6, PLEK,
PLEKHM2, PLIN3, PLIN4, PLK1, PLK2, PLOD1, PLPBP, PLPPR3, PMM2, PNKD, PNO1, PNRC2, POLDIP3, POLR1D, POLR2A, POLR3E, PPHLN1, PPID, PPIP5K1, PPP1CC, PPP1R16B, PPP1R7, PPP2CB, PPP2R5C, PPP2R5D,
PPP4R2, PPP4R3B, PPP6C, PPP6R1, PPP6R3, PPRC1, PPWD1, PRC1, PRCC, PRDM2, PRELID1, PREX1, PRG2, PRKAR2A, PRKCA, PRKCB, PRKCD, PRKX, PRMT1, PRMT3, PRMT5, PRPF6, PRPF8, PRPSAP2, PRR13,
PRRC2A, PRRC2C, PSMC4, PSMC5, PSMD1, PSMD14, PSMD2, PSMD3, PSMD7, PSMD8, PSME2, PSME4, PSPC1, PSTPIP2, PTDSS1, PTGES2, PTMA, PTP4A2, PTPN11, PTPRE, PTTG1, PUS7, PWP2, PXK, PYGL,
QARS1, QSOX1, RAB1A, RAB31, RAB35, RAB37, RAB5C, RAB7A, RABGAP1L, RAD21, RAD23B, RALGAPA2, RANBP10, RANBP2, RAPGEF1, RASA3, RASAL2, RASSF2, RBBP6, RBL2, RBM10, RBM12, RBM15B, RBM27, RBM8A,
RBMX, RCC1, RCC2, RCOR1, RCSD1, REPS1, REXO4, RFX8, RIOK1, RIPOR1, RMC1, RNASE3, RNASEH1, RNF10, RNF103-CHMP3, RNF111, RNF216, RNF4, RNF40, RNF6, RPL11, RPL12, RPL13A, RPL14, RPL15,
RPL17-C18orf32, RPL19, RPL23, RPL26, RPL27A, RPL3, RPL30, RPL31, RPL32, RPL35A, RPL36, RPL36A, RPL37, RPL4, RPL5, RPL6, RPL7A, RPL7L1, RPN2, RPS12, RPS13, RPS15A, RPS17, RPS18, RPS2,
RPS20, RPS27, RPS29, RPS3, RPS4X, RPS4Y1, RPS6, RPS6KA1, RPS8, RRBP1, RREB1, RRN3, RRP1B, RSF1, RSL1D1, RSL24D1, RSRC1, RTCA, RTCB, RTF2, RUNX1, RYBP, S100A8, S100A9, SAFB,
SAFB2, SAMM50, SAP130, SARAF, SARS1, SCAF11, SCAF8, SCAPER, SCARB1, SCFD2, SCLT1, SCML2, SCUBE1, SCYL2, SDAD1, SDC2, SDHAF2, SEC16A, SEC23IP, SEC24A, SEC31A, SEC61A1, SEC62, SEL1L, SEL1L3,
SEMA4D, SEMA6B, SEPTIN9, SERINC3, SERPINB1, SERPINB8, SERPINF1, SERPINH1, SESN1, SET, SETD2, SETD3, SETD7, SETX, SF3A1, SF3B1, SF3B2, SFMBT2, SFPQ, SFSWAP, SFTPA2, SGK3, SGO2, SH2B3, SH3KBP1,
SHCBP1, SHKBP1, SHQ1, SIK3, SIPA1L2, SIRPA, SKP1, SLAIN2, SLC23A1, SLC25A21, SLC25A44, SLC36A1, SLC38A12, SLC39A14, SLC43A3, SLC45A4, SLC6A4, SLMAP, SLTM, SMAD3, SMARCA4, SMARCAL1, SMARCC1, SMARCD1, SMARCE1,
SMC1A, SMG6, SMIM3, SMN2, SMOX, SMURF1, SMYD3, SND1, SNRNP200, SNW1, SNX19, SNX29, SON, SORL1, SP100, SPAG5, SPART, SPECC1, SPG11, SPIDR, SPTAN1, SPTLC1, SQOR, SRGAP2, SRGN,
SRP68, SRP72, SRPK2, SRPRA, SRRM1, SRXN1, SSB, SSR1, SSR2, ST13, STAT3, STAT6, STAU1, STAU2, STIM1, STIMATE, STIP1, STK10, STK40, STOX2, STRN3, STT3A, STX16, SUPT5H, SUPT6H,
SURF2, SURF4, SYK, SYMPK, SYNCRIP, SYNRG, SZRD1, TAC4, TACC3, TADA2B, TAF12, TAF2, TAF5L, TAGLN2, TALDO1, TANGO6, TARS1, TASL, TASOR, TASOR2, TAX1BP1, TBC1D1, TBC1D14, TBC1D16, TBC1D5,
TBC1D9B, TBL1X, TCF12, TCOF1, TCP1, TDG, TEAD3, TENT4B, TENT5A, TESC, TEX10, TEX2, TEX261, TFG, TFRC, TGFBI, TGFBRAP1, TGM5, TGOLN2, THAP4, THEMIS2, THOC2, TIMM23, TIMP2, TIPRL,
TKT, TKTL1, TLN1, TM9SF3, TM9SF4, TMBIM1, TMBIM6, TMED2, TMEM131, TMEM131L, TMEM184C, TMEM43, TMEM50A, TMEM71, TMEM9B, TMSB10, TMSB4X, TMX2, TNF, TNFRSF1B, TNPO3, TNRC6A, TNRC6C, TOLLIP, TOP1,
TOP1MT, TOR1AIP1, TOX4, TP53BP2, TP53INP1, TPD52L2, TPM3, TPP2, TPR, TPX2, TRAF7, TRAFD1, TRAK1, TRAPPC10, TRAPPC11, TRAPPC3, TRAPPC8, TRERF1, TRIM22, TRIM4, TRIM8, TRIP11, TRIP12, TRIP13, TRPM2,
TSR1, TTC1, TTC17, TTC27, TTC28, TUT4, TXNDC11, TXNDC5, TXNIP, TXNRD1, TYW1, TYW3, UBA1, UBAP1, UBAP2L, UBB, UBE2D3, UBE2L3, UBE2O, UBE2Q1, UBE2Q2, UBE2S, UBE2V1, UBE3A, UBE3B,
UBE3C, UBE4B, UBN1, UBP1, UBQLN1, UBR5, UCHL5, UPF2, URI1, USO1, USP12, USP22, USP24, USP32, USP33, USP36, USP5, USP7, USP8, USP9X, UTP14A, UTP20, UTP4, UTP6, UVRAG,
VASP, VAV1, VCL, VCP, VDAC1, VIM, VPS13B, VPS13D, VPS26A, VPS37A, VPS39, VRK1, VRK3, VTA1, WAC, WAPL, WARS1, WASF2, WASHC2A, WASHC5, WBP11, WDFY1, WDFY4, WDR1, WDR20,
WDR43, WDR45B, WDR46, WDR48, WDR70, WNK1, WTAP, XPC, XPO6, XPO7, XRCC6, XRN1, XRN2, XYLT1, YARS1, YEATS2, YES1, YLPM1, YME1L1, YTHDC1, YTHDF2, YWHAE, YWHAG, YWHAH, YWHAZ,
YY1, YY1AP1, ZBED4, ZBTB2, ZC3H13, ZC3H15, ZC3H7B, ZC3HC1, ZCCHC7, ZCWPW1, ZDHHC16, ZDHHC7, ZEB2, ZFAND3, ZFP91, ZFX, ZHX1, ZMAT2, ZMIZ1, ZMYM2, ZMYM4, ZMYND8, ZNF106, ZNF146, ZNF189,
ZNF207, ZNF317, ZNF37A, ZNF438, ZNF480, ZNF516, ZNF644, ZNF761, ZNF777, ZNF91, ZNFX1, ZNHIT6, ZZZ3

Down-regulated or lower (651):
DMAC1, WSB2, GVQW3, ADGRL1, LTB4R, SLC37A4, HGSNAT, CELF1, MIDN, SLFN11, KYAT1, STK4, ZNF296, EZH2, KDSR, HIF1AN, ARGLU1, INTS5, RFC2, COX11, PPFIA4, MXD3, IGFBP4, LPCAT4, SPON2,
GOLGA8N, SLC33A2, ZNF580, NLRX1, TSPYL4, CDC7, SLC19A1, TMEM79, FBXO41, LSM11, TOR3A, MOCS3, MCRIP2, ZBTB3, HOXA9, APBA3, TMEM255B, PAXX, RFC5, ZNF324, SLC60A2, KHDC4, DLX1, HOXA10, CACNB3,
SPPL2A, RNF168, PAGR1, EPM2AIP1, SRMS, PDXK, DIABLO, WDR91, MDM4, E2F1, SLC25A1, ACTL10, HPDL, DUSP11, FAM174C, LRR1, C1orf216, NFKBID, TBC1D10B, PAQR4, C8orf58, RAB5B, TICRR, ARHGDIA, FBXO5,
CIITA, SERTAD3, PDP2, TSPYL1, KLHL9, RMI2, NXT1, DYNC2I2, DALRD3, ARMC5, SYNGR1, AHDC1, ZNF397, BARD1, RUSC1, ANKRD18A, CBX8, SHOX2, RAB40C, AKT2, LENG9, ARHGAP33, MMD, AMDHD2, BORCS6,
DNPH1, LONRF1, CSKMT, ZNF224, CENPB, C6orf120, ZNHIT2, ALDH1L2, SNRPA, LSM12, RBM43, ZNF114, ZNF672, NAGLU, RASAL3, FAM219B, DAND5, H3-3B, MAGEF1, UCP2, DDN, EPOR, EMG1, CRY2, SCRN2,
SNX12, SETD1B, TMX4, PYGO2, FANCI, MCM4, ZNF692, LRIG3, TTC9C, SOX4, TRIM27, ZNF141, TK1, DDX17, CLSPN, FSTL3, KREMEN2, ZNF16, PKD1, HELLS, CDC6, ZFTRAF1, CORO6, TMEM143, ZNF337,
CEBPA, RBL1, FAM156B, ZNF362, HMX3, CASP2, DYRK1A, PILRB, CHTOP, CBX5, ZNF251, OXLD1, TTC32, WEE1, UXT, TCF19, SDR39U1, LYPLA2, TIGD5, FANCG, CITED4, WIZ, UNK, PCBD2, BTG3,
CCNE1, NUDT8, SCAMP2, UBR7, LHFPL5, DONSON, CYBC1, TGIF2, TSPOAP1, NR2C2AP, ZNF689, ZNF512, TEDC1, MTHFD2L, LONP1, TMEM106C, FEM1C, FAM111A, PEX11B, TUBB, FANCA, SELPLG, UBALD1, TBC1D17, ZNF445,
UQCR11, KLHL17, EME2, ZNF799, SCO2, SLC5A6, CLEC2D, AP3M2, RBBP4, HNRNPDL, AP4M1, MFSD2A, RAD51D, LY6G5B, AKR7A2, KANTR, TRIM13, SPC25, E2F2, GRPEL2, TMEM42, PHYKPL, ZNF579, DTYMK, ISCA2,
ABCA1, ST3GAL1, CCDC71, JMJD7-PLA2G4B, CC2D1B, OSGEP, PPP1R9B, CCDC78, EXOSC6, MYC, ANKRD9, RNF169, DSCAM, MCM3, POLR1G, DCAF17, CDC45, RELL2, WDR6, ZSCAN9, XBP1, TYMS, SLC22A23, TMEM80, OSER1,
CLDND2, CCM2, DAD1, RPUSD2, ZNF747, DTX4, SLC20A1, TREX1, ZDHHC8, BRK1, KBTBD11, INHBA, SLC61A1, RABIF, VPS25, CORO7-PAM16, EXOSC4, ACAD8, MYADM, TEDC2, TSSK6, NFATC2IP, MARCHF9, SPRYD4, FNDC10,
PSMC3IP, LIX1L, EID2, STARD8, ZSCAN22, SIVA1, LZTS2, MICB, CIRBP, UBE2A, TELO2, GTPBP2, ATM, FKBP1A, LILRA2, MYO19, FEN1, KIF18B, CENPM, DPYSL2, THEM6, PIK3R2, RFC4, MCM6, SCAND1,
GEMIN8, ZNF226, GATD1, CDK1, SEMA4C, TSEN54, HAUS2, RAB8A, GMEB1, UBE2I, CTC1, TFAP4, ZNF557, PIP4P1, MARS2, MPV17L, EID2B, RBM5, SLC15A4, DSN1, ITGB1BP2, CENPU, CBX2, WDR5B, VKORC1,
EYA3, PRKAB2, RGS16, LENG8, MRPL57, BUB3, RSAD1, C21orf58, ZNF443, POLD3, GCHFR, PITPNB, VAMP1, SLF2, FAM111B, ZWINT, RSRP1, FDXACB1, INO80D, PGBD4, DDX11, ANKRD36B, UBQLN2, MTFR2, EIF1AD,
COMTD1, CDKN2D, PRORP, ALG1, PKMYT1, GINS2, DCAF16, ASIC1, C16orf86, TOPBP1, NCBP2AS2, ENOSF1, CCNE2, WDR82, MZF1, ZNF276, MAP2K6, ZNF526, C1orf159, MED29, ZFPM1, CDCA4, FAAP100, MUSK, IRGQ,
XYLT2, MRNIP, ARFRP1, UNKL, KANSL1, FIZ1, HOXB4, IRF2BP2, ZNF671, TIGD1, UBE2C, NAA38, CIDEB, PROCA1, ICMT, U2AF1L4, IFT70B, PIDD1, RBM23, NR1D1, MAP3K1, USF1, LYL1, TMEM201, NHLRC2,
LRRC45, APBB3, NDUFB2, ORAI1, JUND, FDFT1, APEX2, LRIT3, SETD6, RTL10, SAMD10, FZR1, SREBF1, FBXO46, ZNF621, SACK1H, CTDNEP1, NDRG4, MXD4, REX1BD, PYCR3, VENTX, CREBZF, MAT2A, H2AX,
UBAP1L, ZNF581, PDE4A, PCIF1, PRR12, CCND2, NEIL1, PTAR1, PPAN-P2RY11, RHOG, C1orf74, KLF6, HPS6, HCN3, LETM1, ANAPC13, NAPRT, SALL4, ZNF814, FKBPL, KIFC1, BCL2L11, SKI, FUT4, FANCL,
DNA2, MS4A4E, LRRC14, CCDC39, DHCR7, NREP, ZNF646, TOP2A, NAPB, UNG, RNPEPL1, ZNF524, AZU1, PROSER3, BAG2, CEP89, SPINT1, ZKSCAN8, ZNF500, ACAP3, ARMH1, EEF2K, FAM222A, LTBP4, POLE,
DPEP3, CCNF, DXO, DYNLT2, PLEKHH3, D2HGDH, DGCR8, PLAC8, FBXL6, MCRIP1, ENO3, MCM5, VPS72, KCNC4, L3MBTL3, SLC25A17, GATAD1, MCAT, UHRF1, CHAF1B, OGFOD2, PIF1, ZNF785, C2orf68, MLST8,
FBXL15, ARF3, SLC2A3, TRIR, BCDIN3D, CISD1, GEMIN4, HACL2, MAP2K7, CBX6, PPP1R3E, CDK2, PCNX3, HYLS1, PTP4A3, GIGYF1, SLC29A1, HAUS5, AP5S1, IFRD1, GNB1L, FLOT2, TMEM177, INTS6L, ZBTB14,
SF3B3, SLC9A3, FBXL8, CFAP119, BEX3, PLCG1, HNRNPU, LTB4R2, KLHDC2, MTG1, COA5, SLC38A2, ZNF324B, ONECUT2, SLC25A37, BRAT1, PTBP1, PCNA, MEIS1, SNRNP40, CHRAC1, TAF1D, PSRC1, TMUB1, GOLGA8R,
DERL3, RNASEH2C, C4orf46, RRM2, SFXN2, ABHD14B, CCDC32, BRD2, H1-10, TMEM102, TEX22, RAD9A, RAB43, PRR3, GMPPB, CDK4, CBX4, PLCXD1, HLX, HAGHL, CDK20, SWSAP1, SFI1, THAP7, MARCHF1,
DPM3, BLOC1S3, TYSND1, LNPK, CDKN2C, CCDC12, IVNS1ABP, POLM, NRM, SCD, NGRN, OSBPL7, POMK, E2F8, EXO1, POLR3K, WDR76, TMEM121B, PPARGC1B, ADRB2, PIGQ, HMX2, ARTN, CNNM3, ATXN7L3B,
FRAT1, PSAT1, KCNK6, JRK, GTPBP3, DNAJC9, USP37, ZBED5, APRT, GLI4, KPNA2, TRMT2A, BRIP1, EEF1AKMT3, ZNF549, FOXJ3, RCCD1, CLN6, PRMT2IP, USP1, SLC16A13, TUBA1B, ZNF121, E2F7, GIPR,
TSEN34, NAA80, CCDC142, PRR22, KHK, ZNF248, IGF2BP2, SPC24, PRICKLE4, ARHGEF39, MEAF6, TMT1B, PHGDH, RCOR3, SRSF10, PANK2, BCL11A, RASSF7, PPFIA3, SAMD1, CYB5A, CDCA3, CRLF3, CTDSP1, MAP3K6,
OTUD3

Study: GSE103068
